# CRCGN016_MCF10A.WT.HP_24H:O09

Organism: Homo sapiens
Source: Harmonizome dataset Carcinogenome Chemical Perturbation Carcinogenicity Signatures
Set type: small molecule perturbation
Association: gene-small molecule perturbation associations by differential expression of gene following small molecule perturbation
Measurement: gene expression by L1000 assay

BRD-K61463582 10.94 um perturbation at 24 h in MCF10A.WT.HP (Carcinogenome)

Increased expression (357):
COMP, AMDHD2, UGDH, EAPP, DDX42, RFNG, CDPF1, BAX, RAB21, CADM1, SNX11, FAAP100, CASP10, PKLR, NVL, MLLT1, MOB3B, GADD45A, RENBP, IL10RB, CYBC1, RASL10A, APOL3, CPSF4, SHC2,
KLF3, SMIM40, ACSM2A, PYY, CDHR5, HAAO, NOTCH1, RAB31, E4F1, RTF1, TIPARP, COL18A1, KLK1, HOXD1, COL10A1, GIMAP6, BPHL, CISH, LPAR6, ZNF512B, TREH, BMP8B, DAO, NEUROG3, MAP3K13,
SLC25A44, CLEC10A, MTOR, DOK3, ZG16, DUSP21, ANKRD6, FGF18, SLC25A13, CLDN14, HTRA1, HHLA2, YTHDF1, STBD1, IFT70A, ZC3H3, PRICKLE3, PRKAR1B, HROB, TSSC4, NR5A2, ZGPAT, CES2, HSD17B1, KLHL11,
LRRC3, CPSF7, CAPN15, ZKSCAN4, AQP1, RMDN3, ZNF696, C8G, BCKDK, KATNBL1, MEF2C, DNAJC17, CA7, MKNK1, SH3GL2, RNF31, TLR7, IL1B, PRCC, GPER1, ZNF33B, FOXB1, SCRIB, CYP7A1, FFAR3,
OSBPL7, KLF13, CBX2, GBA3, LOC102724652, TNKS2, PPIL6, SLC38A12, CYP19A1, SCRT1, SLC17A4, MGRN1, AKR7A3, TBL3, ZNF671, CASP1, ABCA4, LRRC42, PCDHA10, HEY2, PNLIP, SBSPON, COL11A1, ACAA1, ZBTB3,
GAL3ST4, SCN3A, PRKCG, SERPINI2, CHN1, EXD3, BET1L, RAP1GAP2, RIGI, WNT1, CXCL14, LRFN3, H2BC21, ZNF155, TNN, SOX18, CELA3B, TM7SF3, IL37, GYS2, ZNF322, DHX8, ZBP1, CBR4, NXPH3,
C5AR2, STARD5, FSCN2, DPP4, SLC20A1, ERVMER34-1, LRRC19, TRANK1, MOCS1, CCR2, HIC2, RAD51B, ZNF557, MBIP, ATRNL1, PRRG3, ZNF682, AQP8, WDR76, RPE65, CEP131, PNPO, AQR, SZT2, PPP1R13B,
MSTN, NR1I3, SLC5A3, PLEKHH3, SSBP3, EXO5, SOWAHC, TNFRSF11A, DENND1B, DENND1A, UCN, EMX1, FRMPD1, SRY, OXT, ZNG1A, TACO1, TRIM13, TM7SF2, SLC30A10, CTRL, PXMP2, PCDHGA11, BRWD1, SNAPC4,
PLA2G4A, CAND1, ABHD11, MS4A12, HSD17B6, CFHR5, RNF38, LIME1, INS, ANTKMT, CELA2A, SPTSSA, ZNF14, KCNK5, ZNF362, CACNA1E, DDX10, POU6F2, PPP4C, UPB1, S1PR4, CCL1, ECM2, A1CF, VENTX,
ENTPD5, CPTP, ST8SIA4, FANCF, ATOH1, REXO5, GPRC5D, HERC2, ASGR1, H4C7, RDH16, PELI1, IER5, CFI, GPS1, DOC2B, HPGDS, CCNDBP1, PUS3, ASPN, WDR26, CD2AP, TBCEL, ADCYAP1, SUPV3L1,
RNF186, LOC124900193, PACS1, CPEB3, PEX26, ZNF492, ZFPM2, OGFOD3, TP73, PYCR3, MSANTD2, SCUBE2, SLC34A1, INTS1, ONECUT2, ATXN7L1, TRPC7, EDN1, SLC4A8, GUCY2D, PCSK1N, PCDHGA3, GPR27, PON3, C8A,
CELA3A, WDR25, SIDT1, SLC26A1, SLC6A12, ZNF12, XDH, PID1, HOXA3, RFX1, MGAM2, GDPD3, FOXC2, PCYT2, TNFRSF17, IFNAR1, FRZB, SLC12A1, GCG, FGF12, TREM2, MMP13, GLT8D2, OVOL3, ALAD,
HAO1, IVD, ANKRD55, SUGCT, PTPRK, CRYBA4, SERHL2, NPBWR2, MBTD1, USP15, ALDOB, SNTG2, SHANK1, RPUSD2, BFAR, HSPA6, YIPF3, SAMD9, PAGE1, PFKFB1, PCDHGA9, LINC02854, HOXB8, PLPBP, FSCN1,
ABCB11, GJA3, EGLN3, CLEC16A, CORO2A, TGDS, PMP22, GALNT8, KIF24, HPGD, DOP1A, CPA1, PLEKHF2, B3GALT5, BMX, DOK2, NPAS1, AKR1D1, TRIM66, FAM110B, GALR2, AMOT, TRPM8, AK8, MRC1,
CATSPERH, HSF1, TLX3, ACVRL1, CTNNA3, ZNF254, ZNF140

Decreased expression (83):
BASP1, PCNA, CCNB1, ITGAE, BID, PSRC1, VDAC1, PPP2R3C, CCNB2, SNRPB, SEC23B, IDH3B, DUSP14, SPAG7, PGM1, SQSTM1, CD81, GTF2E2, KIF20A, PLCB4, PCCB, P2RX5, UQCR10, TRPC4AP, POLR2G,
CHMP1A, PCDHB16, ANXA2, MXRA7, RACGAP1, CREG1, ZWILCH, TLCD3A, PCBP4, HACD1, ANKRA2, RSRC1, SMARCD3, RARRES1, SACS, CDKN3, FBXO7, CORO2B, TSPAN3, APMAP, FAM53C, THOC7, PPM1H, ARB2A, VTA1,
SLC30A5, RAB1B, RFC4, FASTKD5, SACM1L, DLGAP5, PRNP, S100A11, CMC2, MAP3K4, CDK1, HOMER1, RAB5IF, KARS1, AP3B1, TOP2B, UQCC1, CLTC, ATP2C1, TMED1, CD82, CCNA2, GET1, CRTAP, NDRG3,
NRDC, SNX24, JARID2, ITPA, PHGDH, EPRS1, TMED9, ENTPD6
